Organism: Mus musculus
Source: PTMsigDB
Category: sites that change under a treatment, curated by PhosphoSitePlus

Proteins with sites that go up (19):
- Bad (BCL2-associated agonist of cell death): S112 up; S155 up; PMID 10880354, 10574959, 10837486, 10837473, 20048145
- Creb1 (cAMP responsive element binding protein 1): S133 up; PMID 16517600, 11909979
- Egfr (epidermal growth factor receptor): Y1018 up; Y1069 up; Y1092 up; Y1110 up; Y1172 up; Y1197 up; Y871 up; PMID 17139251, 18515860, 23318430, 12446705, 12527890, 23652203 and 2 more
- Gab1 (growth factor receptor bound protein 2-associated protein 1): Y407 up; PMID 10734310, 18515860
- Jun (Jun proto-oncogene, AP-1 transcription factor subunit): S63 up; S73 up; PMID 12881422, 16740738, 11046144
- Map2k1 (mitogen-activated protein kinase kinase 1): S222 up; S218 up; PMID 18165224, 15358159
- Mapk1 (mitogen-activated protein kinase 1): T183 up; Y185 up; PMID 10969078, 15199148, 9528766, 17043637, 10593929, 17724164 and 27 more
- Mapk14 (mitogen-activated protein kinase 14): T180 up; Y182 up; PMID 9528766, 18165224, 12204117, 17139251, 18515860, 25260751
- Mapk3 (mitogen-activated protein kinase 3): T203 up; Y205 up; PMID 10969078, 17804722, 11296227, 9528766, 17043637, 17724164 and 26 more
- Mapk8 (mitogen-activated protein kinase 8): T183 up; Y185 up; PMID 16740738, 25260751
- P68433: S10 up; S28 up
- Ptk2 (PTK2 protein tyrosine kinase 2): Y615 up; S948 up; PMID 14963034, 16293639, 12692126
- Ptpn11 (protein tyrosine phosphatase, non-receptor type 11): Y584 up; PMID 18827006, 18515860
- Raf1 (Raf1 proto-oncogene, serine/threonine kinase): S338 up; PMID 11997508, 10205168, 11782426, 23993095
- Rps6ka3 (ribosomal protein S6 kinase A3): S227 up; S369 up; S386 up; PMID 10480933, 10856237, 17906627
- Spry2 (sprouty RTK signaling antagonist 2): Y55 up; PMID 12402043, 15004239
- Src (src proto-oncogene, non-receptor tyrosine kinase): Y424 up; PMID 15705590, 19305428, 21963850
- Stat3 (signal transducer and activator of transcription 3): S727 up; Y705 up; PMID 11226159, 11278353, 16205632, 14498832, 25584415, 19305428 and 2 more
- Stk11 (serine/threonine kinase 11): S431 up; PMID 11297520, 12234250

Signature: EGF
